Organism: Homo sapiens
Source: Harmonizome dataset CMAP Signatures of Differentially Expressed Genes for Small Molecules
Set type: small molecule perturbation
Association: gene-small molecule associations by differential expression of gene following small molecule perturbation
Measurement: gene expression by microarray

Increased expression (99):
ACACB, ACTR1B, ADCY1, AP1S1, AP4S1, APLP2, ATP10D, BAHD1, BBS9, BCL6, CASP2, CC2D1A, CCNG2, CCNT2, CHIC2, CITED2, CNPPD1, COL1A1, CXCL12, DBNDD1, DEAF1, DENND4A, DIAPH1, DSC2, DUS1L,
EGR1, ELOVL5, EML2, EPHB2, EPHB4, FCHSD2, FGF1, GARRE1, GTF3C5, GUSBP3, H3C8, HIGD2A, HNRNPH3, HPGD, HSPA1L, IFI16, IFNAR1, IGF2BP3, IL1RAP, INTS9, IPPK, JPT2, JRK, KLHL2, KLHL9,
LARP4B, LOC644450, MAP1B, MAX, MDM2, MED22, MYL4, N4BP2L2, NCAPH2, NPAS2, PARP16, PEX10, PGAP1, PLPPR2, PPP3R1, PRDX2, PTPN21, PTPRB, RBBP6, RPL10, RPUSD2, SAFB2, SECISBP2, SLC31A1, SLC39A7,
SMARCA2, SPAST, SRRM2, STARD3, SUGP1, SULT2A1, SUPT20H, TAF1B, TAOK3, TCF3, TICAM1, TJAP1, TMCO1, TNKS2, TNS2, TRMT1L, TUBA3C, WDR62, YARS2, ZC3H7B, ZNF133, ZNF358, ZNF444, ZNF675

Decreased expression (100):
- ACADS (acyl-CoA dehydrogenase short chain)
- ACTG2 (actin gamma 2, smooth muscle)
- ALPK1 (alpha kinase 1)
- APH1B (aph-1B gamma-secretase subunit)
- BBS7 (Bardet-Biedl syndrome 7)
- BDNF (brain derived neurotrophic factor)
- BIN3 (bridging integrator 3)
- C1orf115 (chromosome 1 open reading frame 115)
- CDKN2AIP (CDKN2A interacting protein)
- CHKB (choline kinase beta)
- CHUK (component of inhibitor of nuclear factor kappa B kinase complex)
- CISH (cytokine inducible SH2 containing protein)
- CLCN2 (chloride voltage-gated channel 2)
- CMKLR2 (chemerin chemokine-like receptor 2)
- COG4 (component of oligomeric golgi complex 4)
- CPEB1 (cytoplasmic polyadenylation element binding protein 1)
- CST4 (cystatin S)
- CTSF (cathepsin F)
- CYP26B1 (cytochrome P450 family 26 subfamily B member 1)
- CYP27A1 (cytochrome P450 family 27 subfamily A member 1)
- EIF5A2 (eukaryotic translation initiation factor 5A2)
- FBXL7 (F-box and leucine rich repeat protein 7)
- FKBP10 (FKBP prolyl isomerase 10)
- FZD8 (frizzled class receptor 8)
- GPATCH3 (G-patch domain containing 3)
- HDAC7 (histone deacetylase 7)
- HDHD3 (haloacid dehalogenase like hydrolase domain containing 3)
- HOXA4 (homeobox A4)
- JUNB (JunB proto-oncogene, AP-1 transcription factor subunit)
- KATNBL1 (katanin regulatory subunit B1 like 1)
- KCNMB3 (potassium calcium-activated channel subfamily M regulatory beta subunit 3)
- KCTD15 (potassium channel tetramerization domain containing 15)
- KIFC3 (kinesin family member C3)
- KRT8P12 (keratin 8 pseudogene 12)
- LAMC3 (laminin subunit gamma 3)
- LOC730101 (uncharacterized LOC730101)
- LZTR1 (leucine zipper like post translational regulator 1)
- MAGEF1 (MAGE family member F1)
- MAPK12 (mitogen-activated protein kinase 12)
- MGC12488
- MNX1 (motor neuron and pancreas homeobox 1)
- MUTYH (mutY DNA glycosylase)
- MXRA8 (matrix remodeling associated 8)
- NALF1 (NALCN channel auxiliary factor 1)
- NBAS (NBAS subunit of NRZ tethering complex)
- NKRF (NFKB repressing factor)
- NPM3 (nucleophosmin/nucleoplasmin 3)
- NUDT11 (nudix hydrolase 11)
- NUP62CL (nucleoporin 62 C-terminal like)
- ODF2 (outer dense fiber of sperm tails 2)
- OLFML2A (olfactomedin like 2A)
- PARM1 (prostate androgen-regulated mucin-like protein 1)
- PLEKHA6 (pleckstrin homology domain containing A6)
- PLEKHB1 (pleckstrin homology domain containing B1)
- PLEKHG6 (pleckstrin homology and RhoGEF domain containing G6)
- POLH (DNA polymerase eta)
- PPBP (pro-platelet basic protein)
- PTGER2 (prostaglandin E receptor 2)
- RASSF1 (Ras association domain family member 1)
- RBM23 (RNA binding motif protein 23)
- RIN1 (Ras and Rab interactor 1)
- RPS17P5 (ribosomal protein S17 pseudogene 5)
- SCML2 (Scm polycomb group protein like 2)
- SERPINH1 (serpin family H member 1)
- SH2D2A (SH2 domain containing 2A)
- SHPK (sedoheptulokinase)
- SIGLEC15 (sialic acid binding Ig like lectin 15)
- SLC12A8 (solute carrier family 12 member 8)
- SLC35C1 (solute carrier family 35 member C1)
- SLC37A1 (solute carrier family 37 member 1)
- SMA4
- SOX13 (SRY-box transcription factor 13)
- SPSB1 (splA/ryanodine receptor domain and SOCS box containing 1)
- STEEP1 (STING1 ER exit protein 1)
- SUPT5H (SPT5 homolog, DSIF elongation factor subunit)
- TAGLN3 (transgelin 3)
- TH (tyrosine hydroxylase)
- TKFC (triokinase and FMN cyclase)
- TMC7 (transmembrane channel like 7)
- TMEM177 (transmembrane protein 177)
- TMEM242 (transmembrane protein 242)
- TOP6BL (TOP6B like initiator of meiotic double strand breaks)
- TRMT2A (tRNA methyltransferase 2A)
- TSC22D4 (TSC22 domain family member 4)
- TSPAN12 (tetraspanin 12)
- URM1 (ubiquitin related modifier 1)
- USB1 (U6 snRNA biogenesis phosphodiesterase 1)
- VASP (vasodilator stimulated phosphoprotein)
- VEGFB (vascular endothelial growth factor B)
- WNT5B (Wnt family member 5B)
- ZC3H12A (zinc finger CCCH-type containing 12A)
- ZNF180 (zinc finger protein 180)
- ZNF350 (zinc finger protein 350)
- ZNF654 (zinc finger protein 654)
- ZNF668 (zinc finger protein 668)
- ZNF747 (zinc finger protein 747)
- ZNF767P (zinc finger family member 767, pseudogene)
- ZNF85 (zinc finger protein 85)
- ZNF862 (zinc finger protein 862)
- ZSCAN16 (zinc finger and SCAN domain containing 16)

Set: isoxicam-1820
